CPC018 NPC 24H-metoprolol tartrate-10.0
Homo sapiens, Enrichr library LINCS L1000 Chem Pert

Set type: genes differentially expressed after treatment with a drug or compound
Resource: https://clue.io/

Up-regulated or higher (31):
- ALDH3B1 (aldehyde dehydrogenase 3 family member B1)
- AMBN (ameloblastin)
- AOX1 (aldehyde oxidase 1)
- ARF1 (ARF GTPase 1)
- ARHGAP25 (Rho GTPase activating protein 25)
- ARIH2 (ariadne RBR E3 ubiquitin protein ligase 2)
- BAHD1 (bromo adjacent homology domain containing 1)
- BCR (BCR activator of RhoGEF and GTPase)
- C6orf62 (chromosome 6 open reading frame 62)
- CCL18 (C-C motif chemokine ligand 18)
- CD7 (CD7 molecule)
- CPS1 (carbamoyl-phosphate synthase 1)
- CYB5B (cytochrome b5 type B)
- DDR1 (discoidin domain receptor tyrosine kinase 1)
- EZH1 (enhancer of zeste 1 polycomb repressive complex 2 subunit)
- FAM120A (family with sequence similarity 120 member A)
- FCHSD2 (FCH and double SH3 domains 2)
- FKBP14 (FKBP prolyl isomerase 14)
- FOXG1 (forkhead box G1)
- GATA4 (GATA binding protein 4)
- GMNN (geminin DNA replication inhibitor)
- H2AZ2 (H2A.Z variant histone 2)
- HADHB (hydroxyacyl-CoA dehydrogenase trifunctional multienzyme complex subunit beta)
- IFNA2 (interferon alpha 2)
- MAP2K5 (mitogen-activated protein kinase kinase 5)
- MCM3 (minichromosome maintenance complex component 3)
- OXSM (3-oxoacyl-ACP synthase, mitochondrial)
- POLR1HASP (POLR1H antisense, pseudogene)
- ZNF821 (zinc finger protein 821)
- ZNF839 (zinc finger protein 839)
- ZNF862 (zinc finger protein 862)

Down-regulated or lower (34):
EP300 RELB AKAP13 AGRN EDEM3 PHKA1 SLC25A13 H2BC8 TAFAZZIN ADIPOR2 ANKRD12 P4HA2 ITSN1 IFT81 HMOX1 FAS C19orf53 DTNB CHML ETS1 ESR1 RPL18 ARG2 BEX4 DHDDS
NUP88 ITIH4 INPP5D IGHMBP2 SMYD3 NEU2 CCNC USP15 CD81
